Set: CPC011 VCAP 24H-ethylestrenol-10.0
Species: Homo sapiens
Database: Enrichr library LINCS L1000 Chem Pert
Set type: genes differentially expressed after treatment with a drug or compound
Resource: https://clue.io/

Up-regulated or higher (21):
CLTA FEN1 TBC1D1 CDKN2A CCDC144A RGS5 CTBP2 AKR1C2 HUNK COL4A3 ENPP1 PKLR NOX1 ENTREP3 CCHCR1 WASHC3 LRPAP1 IGHM ATXN2L CDC14B ADH5

Down-regulated or lower (14):
CDKN1A, CACNA1G, C6orf62, CCDC22, CRELD2, TRPM3, FGF14, AKR1C1, CCL5, PRG4, DBR1, TCEA2, FEZ2, ESR1
